CDK2.CDK7.CDK9 LJP002 MCF7 24H:BRD-K43389698-001-03-2:10
Homo sapiens, KEA3, L1000FWD kinase drug targets library

Content: genes that change under drugs that target the kinase (L1000)

Genes (460):
POLR2L, CKB, CREBBP, PLAGL1, LRPAP1, ADD3, MRPS31, GLUL, EPHX1, PLVAP, ASAH1, EPCAM, SNX11, SCNN1A, MREG, MKKS, CEP70, CYP1B1, AMFR, TMEM97, ATP1B1, MAVS, AP3S1, CDC42EP4, MED23,
GAA, SCGB2A2, EREG, CCN2, GCH1, TXLNA, MAGED1, CDKN1B, GABRP, SCP2, TKTL1, CARS2, CTBP2, UGT2B17, PSEN1, GPX1, MMP7, NGDN, TRD, PEBP1, NUP85, HPSE, TOP2A, ALDH5A1, ENC1,
SRSF7, BTG1, SMAD7, CTTN, LDHB, IL1A, EPS8, MED13, FABP5, ME1, DYNLT3, ARL6IP1, ATP5PO, YAP1, HSPG2, NPEPPS, GPX3, CD320, ABCC4, SSR4, NUCB1, TNNC1, FOXF1, MXI1, KLK8,
GSPT2, DAAM1, SNX10, GSTP1, ATP5MF, TUSC3, TF, PFKP, SACM1L, PHF20, USP7, ALDH1A3, TIPARP, PERP, MXRA7, KLK10, CSNK2A1, COL4A5, PPP1R15A, VEZF1, ITM2A, KEAP1, CEACAM5, EEF1D, PHLDA1,
H1-2, CTSC, CXCL14, CFD, CSTA, SESN1, HSPH1, BPTF, ADM, PLS3, XBP1, NRIP1, TIMM9, COL4A3, TGFB2, ARMCX6, PLBD1, DEFB1, SORBS2, SPATS2L, PPP1R13B, MAGEA12, TUBB2A, KRT14, KCTD12,
DNAJB1, CA12, PLAAT3, ADI1, HMGB2, OXA1L, ATMIN, NEFL, PRPF4, DDX3X, CDS2, CYBB, ZNF217, PSPH, LAMP3, ESRP1, FERMT1, DPT, ARF6, INSIG1, CANT1, RSAD2, ENPP4, TMBIM1, LMO4,
ESF1, MS4A3, DKK1, PCBP2, GNA11, KLF4, CYP51A1, MAGEA6, BACE2, NUP88, CEACAM8, UBE2C, PLK2, UQCR11, BRD2, ASXL1, SERPING1, OSR2, SKP1, TSPYL5, MTF2, NMU, MSRB2, MLLT11, FCGR3B,
C1S, LSM5, UGDH, SCPEP1, NEFM, PLPP3, RAE1, TOB1, PSMC6, TCL1A, ADGRL2, RPL36AL, DKK4, SQLE, COIL, FGFR3, SFN, CRYBG1, TOB2, FDFT1, HERC5, DPYSL3, TGFB1, CXCL3, PLK1,
DNAJA1, CTDSPL2, SMG8, LSR, GALNT12, HLA-DQA1, TGFA, ARMCX1, CD36, EXOSC4, RNPS1, MAGEA3, LSM1, PARP2, NPY1R, NFKBIA, CCL20, HSPA8, DYNC1LI1, NOL11, LMO2, GLO1, TBL1X, NIBAN1, PFKL,
SCD, IDI1, NBL1, GOLGA8A, CETN2, CCNB2, TSPAN4, METRN, TSEN2, NDUFB3, NOP56, GLUD1, TARBP1, PDIA3, TAX1BP1, ANXA1, CHN1, POLR2I, COBL, PRDX2, TCFL5, DCLK1, RARRES1, PNP, IFRD2,
LUC7L3, TIMP3, NET1, CD2AP, CHI3L2, IGF2BP3, GMFB, SHTN1, MSN, RNF139, PIP, HNRNPL, PLIN2, DKK3, FERMT2, RAB15, VAMP7, CST1, UTP14C, C3AR1, GSN, HMGCS1, SEC24B, RAB22A, PGAM1,
PDZD8, SLC30A5, NVL, RGS1, HTRA1, HSP90AB1, CADM1, LDLR, MFAP2, PATZ1, MLPH, LTF, RPL38, NDUFA1, GADD45B, GUK1, PPT1, PTGS1, RUBCNL, GRN, TNNT1, GPX2, SWAP70, NAA15, COL1A1,
SERINC1, BAZ1A, TM9SF3, CXCL10, GEM, SATB1, NR2F1, OLR1, TFF1, SYNCRIP, PPFIBP1, ITPRID2, RNASE1, ITGB5, TFAP2C, NEDD9, GOLM1, NDUFA7, MAEA, GALNS, TLE1, FLT3, SLC7A1, CALML5, DCK,
THUMPD1, HPGD, IER5, KLF10, SLC1A1, PANK2, ABCF3, NRN1, IFITM2, PCK2, FLRT2, PRSS21, SFRP1, OLFM4, BCL6, CRK, CSRP2, MAPK13, STC1, PEG3, ARMCX3, CCND2, MARCKS, SPARCL1, CALM1,
IGFBP7, TYROBP, SMPDL3A, DUOX1, MAP4K4, UQCRQ, HES1, KRT81, PCNA, TNC, RET, UBL5, LXN, LEFTY1, RPS11, FLNA, PUF60, GABPB1, OPN3, SEMA3A, ZFP36L1, SS18L1, METTL17, PLEKHF2, UTP3,
H2BC4, NNMT, S100A11, LGMN, SORD, COL18A1, GAMT, DNAJC12, KCNN2, CCL5, CCN1, TRDV3, LAGE3, ANXA3, DEGS1, CALU, EIF5A, ZDHHC11, REEP5, USP22, VGLL4, SIRT1, TPM4, HMOX1, MTHFD2,
EGFL6, ANO1, XK, LIG1, CRNKL1, EGR1, IFITM3, MSMO1, RUNX1, SMAD1, ECHDC2, IVNS1ABP, APOD, PRKCB, ATG14, EMP2, THY1, SRC, FGFR4, DEFA4, FBXO28, SERPINE2, PTK2, PDZD2, SETD5,
CBR3, SLC5A3, NTRK2, DDIT4, SGK1, SOX4, PRR7, CGRRF1, POLG2, ARHGEF4, GPC4, RBM23, GATA3, IL1RN, RAB3GAP2, KCNJ2, SLC38A2, PITX1, SPARC, APPBP2, ANGPTL2, CDK19, NDUFB2, CCNG2, PRP4K,
GLS, PDE4A, ANXA11, MAPK1IP1L, PTGER4, HSPA6, STXBP2, CITED2, WNT5A, FOLR1
